# Lead (II) Acetate-600 mg/kg in Saline-Rat-Bone marrow-5d

Organism: Rattus norvegicus
Source: Enrichr library DrugMatrix
Set type: genes differentially expressed in rat or human cells and tissues after a compound
Resource: https://ntp.niehs.nih.gov/drugmatrix/

Up-regulated or higher (298):
Anp32e, Rpsa, Rps20, Rab24, Hck, Hrg, Fmnl1, Adgre5, B3GNT1, Skap2, Stmn1, Kmt5a, Smap2, Rps7-ps20, Hmgb2, Slc30a9, Alas2, Lig4, Krcc1, Spcs3, Stard7, Rbm39, Fam193b, Ubl3, Rbbp7,
Mdh2, Cma1, Snrpb, Rpia, Lmo4, Arhgef18, Atp6v1a, Selenoh, Cd47, Dnajc9, Cggbp1, Hmgb1, Mpnd, Snw1, Cfl1, Rnf130, Mki67, Rhog, Uqcrh, Mta2, Rps10, Sypl1, Tnfsf13, Sf3b2, Mgst1,
Tomm22, Tram1, Emc10, Stradb, Rere, Lypla2, Fmnl3, Cnn2, Gpsm3, Arhgap45, Rpl10, Cnp, Ube2r2, Zfp36l2, Rps19, Fundc1, Atp2b1, Runx1, Mxd4, Nme2, Tacr1, Rfc1, Plbd1, Psmc1, Fkbp5,
HIAT1, Gmfg, Wbp2, Arl8b, Pan3, Lgals3, Cblb, Cib1, Atp5pb, Macroh2a1, LOC120101643, Rsad2, Cdc42, Tspan3, Psma6, Usp33, Msl2, Hnrnpa1, Syvn1, Calm2, Hp1bp3, Cxxc5, Bst1, Popdc2, Gripap1,
Ptpn6, Atp5mc3, Prr13, Ppp1cb, Hmbs, Dstn, Kdelr2, RGD1561181, Cic, Acta1, Hmgn3, Sh3bgrl3, Fth1, Polr2g, Atp6v1f, Ndufa5, Psmb4, Slc40a1, Blk, Rps17, Atp5f1a, Vdac3, Hnrnpm, Cdc50a, Snrpel1,
Oas1k, Vps72, Arhgdib, Sod1, Fam117a, Glul, Xpo1, Tbce, Cdv3l1, Tmed9, Selenof, Rps11, Hmgn1, Rpl23, Pgls, Bnip3l, Rps8, Snx2, Phb2, Id2, Uba2, Dnajc8, Tsc22d4, Snx3, RT1-Da,
Gpbp1, H2ax, Strip1, Bpgm, Son, Spop, Rassf5, Mthfd2, Nfe2, Ccl6, Ranbp9, Uhrf2, Lcn2, Rps6, Jchain, Unc93b1, Lrg1, Arrb2, Zfp36l1, Snx5, Commd8, Eif3h, Pcbp1, Ncapd2, Ndel1,
Rab6a, Wdr1, Akt1, Kdelr1, Cdk11bl1, Sec11a, Npy, Gabpb1, Stk10, Glod5, Cstb, Use1, Cox5a, Ctse, Anapc5, Lyl1, Gstp1, Xpo7, Cd37, Ldhal1, Itpa, Cnot10, Srgn, Ceacam1, Bri3,
Lrba, Ccni, Tagln2, Rnpc3, Ca2, Pgam1, Pacc1, Mmp9, LOC366772, Rpl32, Zfand6, Ptpn11, Rps5, Ddx54, Sdcbp, Fem1b, Txn1, Mrfap1, Vim, Park7, Stk38, Cox7a2l, Lcp1, Myo9b, Prg2,
Cd63, Rab5if, Chmp5, Cdkn2c, Cr1l, Ttyh3, Ybx3, Atp6ap2, Rpl35a, Atp5f1c, Tmem50a, Selenow, Ankrd13c, Npm1, Rbm10, Srsf11, Cbfb, Tcp1, Ifngr1, Hp, Sub1, Akr7a3, Diaph1, Zc3h15-ps3, Cert1,
Cd53, Thada, Emb, Zfp638, Qki, Ankrd10, Chst12, Pon2, Tpt1, Nek9, Anxa1, Arf4, Cd2bp2, Zfc3h1, Mmp2, Casp2, Cd74, Rpl6, Chchd3, Tyrobp, Septin1, Morc3, Tubb5, Ube2j2, C1qbp,
Dync1i2, Cnot8, Cltc, Churc1, Rps3a, Akap17a, Lsm5, Il2rg, Fcmr, Myh9, Cdca4, Ywhah, Ldha, Rbm3, Vdac2, Stt3b, Bcap31, Hnrnpk, Txnip, Msl1, Cebpd, Clta, Notch2

Down-regulated or lower (302):
Abcb6, Abcf1, Abhd14b, Abtb2, Acyp1, Adam10, Adora1, Adra1b, Adra1d, Adra2b, Akap4, Alad, Alox15, Amigo3, Ampd2, Anapc15, Anapc2, Apeh, Apoa2, Apobec1, Araf, ARD1, Arf5, Arhgap8, Arid2,
Arl4a, Asic3, Asns, Tat, Atosb, Atp1a3, Baat, Bach1, Banf1, Bcas2, Bsg, Cabp7, Capn15, Capn9, Cbx5, Ccne1, Ccng1, Ccr5, Cd320, Cdc25b, Chrna1, Chst10, Cish, Cndp1, Coa5,
Col9a2, Copb2, Coro1b, Cotl1, Cox14, Cpeb4, Creg1, Crmp1, Ctla2a, Cxcl12, Cyb561a3, Cyb5a, Cyp1a1, Cyp1b1, Cyp2c22, Ddx1, Deaf1, Dhrs1, Dohh, Dpf1, Dus1l, Dusp14, Dusp2, Eef1b2, Eef1e1,
Efnb3, Eif2s1, Eif3a, Eif3g, Eif4a1, Eif4g2, Eif5, Emc6, Etf1, Exosc2, Ezh1, F5, Fbxl5, Fcna, Fermt3, Folr1, Foxa3, Foxm1, Furin, Gar1, Gata1, Gatad2b, Gda, Gfra3, Ghdc,
Gldc, Gna15, Gpha2, Grik5, Grm7, Gsta2, Gtf3c1, Gypc, Hal, Hcfc1r1, Hemgn, Hipk1, Hipk3, Hk1, Hmga2, Hpn, Hrk, Hspa5, Hspa8, Ibsp, Id3, Ifrd2, Igfbp5, Il2rb, Inhbe,
Inpp5f, Iqgap3, Isca1, Isca2, Isg20l1, Isyna1, Jkamp, Jun, Katnbl1, Kcna2, Kel, Khk, Kifc1, Kmt2b, Kntc1, Lamp1, Lbr, Lgals3bp, Lig1, Limd2, Ltb4r, Lyz2, Maf1, Mag, Maml3,
Map2k5, Map4k3, Mat2b, Mbd3, Mcpt1, Mecp2, Med25, Mgat1, Mgat3, Minpp1, Mmgt2, Mob2, Mov10, Mpp1, Mrps11, Mrps12, Mrps14, Mrps24, Mrps5, Musk, Mxd3, Myo9a, Naxe, Ncoa3, Nedd4,
Neu2, Nipsnap1, Nkg7, Nlgn2, Nptxr, Nrbp1, Numb, Nup153, Nxt1, Odc1, Orm1, Otud3, P2rx2, P2rx7, Pabir1, Padi3, Pcmtd2, Pcna, Pcsk7, Pcyt1a, Pecr, Pfkl, Phospho1, Pip5k1c, Pkd2,
Pklr, Plat, Polr2c, Polr2i, Pom121, Ppa1, Ppm1f, Ppp1ca, Ppp1cc, Prdx2, Prf1, Prph, Prpsap2, Psma4, Psmb10, Psmb3, Psmb7, Psmc4, Psmd13, Psmd3, Psmd4, Pth2r, Pts, Puf60, Pycard,
Rab43, Rabl6, Rai14, Rapsn, Rexo2, RGD1563521, Rgr, Rhoc, Rpl10a, Rpl12, Rpl39, Rrp7a, S100a4, S100b, Sar1b, Sars1, Sdf2l1, Sdhb, Selenop, Septin5, Serpina3m, Sert1, Setd1a, Shmt2, Slc14a1,
Slc25a21, Slc25a33, Slc4a1, Slc6a11, Slc6a18, Slc7a7, Slk, Slpi, Smad5, Smco4, Sms, Sparc, Spc24, Srd5a3, Srm, Srsf5, Ssbp3, Stmp1, Stx1b, Suox, Tfdp1, Tgfbr1, Thpol1, Tmem14c, Tmem176a,
Tmem86a, Tmpo, Tnf, Tnfsf12, Tnpo3, Tp53, Tpm4, Tpsb2, Trak2, Trim28, Tuba1b, Ubl4a, Ubqln1, Ubqln4, Urah, Usp7, Vamp2, Vcam1, Vipr1, Vom2r40, Vps29, Vps51, Ypel3, Ywhag, Zfp787,
Zfp830, Zranb3
